# Relugolix_NCI-H1792

Organism: Homo sapiens
Source: Harmonizome dataset Tahoe Therapeutics Tahoe 100M Perturbation Atlas
Set type: drug perturbation
Association: gene-drug perturbation associations by differential expression of gene following drug perturbation
Measurement: gene expression by RNA-seq

Relugolix perturbation in NCI-H1792 cell line (Tahoe Therapeutics)

Increased expression (100):
- SMAD3 (SMAD family member 3)
- HIVEP2 (HIVEP zinc finger 2)
- SIPA1L1 (signal induced proliferation associated 1 like 1)
- HSP90B1 (heat shock protein 90 beta family member 1)
- FNDC3B (fibronectin type III domain containing 3B)
- SOD2 (superoxide dismutase 2)
- GPRC5A (G protein-coupled receptor class C group 5 member A)
- ABTB2 (ankyrin repeat and BTB domain containing 2)
- KDM2A (lysine demethylase 2A)
- GRB10 (growth factor receptor bound protein 10)
- VEGFA (vascular endothelial growth factor A)
- VMP1 (vacuole membrane protein 1)
- TGM2 (transglutaminase 2)
- FHIP1A (FHF complex subunit HOOK interacting protein 1A)
- FTH1 (ferritin heavy chain 1)
- NAV2 (neuron navigator 2)
- FAM20C (FAM20C golgi associated secretory pathway kinase)
- PCBP2 (poly(rC) binding protein 2)
- RUNX1 (RUNX family transcription factor 1)
- DOCK4 (dedicator of cytokinesis 4)
- PABPC1 (poly(A) binding protein cytoplasmic 1)
- ELL2 (elongation factor for RNA polymerase II 2)
- MYO10 (myosin X)
- BASP1 (brain abundant membrane attached signal protein 1)
- EEF2 (eukaryotic translation elongation factor 2)
- MYC (MYC proto-oncogene, bHLH transcription factor)
- LOXL2 (lysyl oxidase like 2)
- KYNU (kynureninase)
- SIK3 (SIK family kinase 3)
- BACE2 (beta-secretase 2)
- COPA (coat protein complex I subunit alpha)
- PPFIBP1 (PPFIB scaffold protein 1)
- RFFL (ring finger and FYVE like domain containing E3 ubiquitin protein ligase)
- ECE1 (endothelin converting enzyme 1)
- BHLHE40 (basic helix-loop-helix family member e40)
- P4HB (prolyl 4-hydroxylase subunit beta)
- ZNF638 (zinc finger protein 638)
- PHLDA1 (pleckstrin homology like domain family A member 1)
- NR3C1 (nuclear receptor subfamily 3 group C member 1)
- DHRS3 (dehydrogenase/reductase 3)
- KSR1 (kinase suppressor of ras 1)
- FAM13A (family with sequence similarity 13 member A)
- TGFB1 (transforming growth factor beta 1)
- MYH9 (myosin heavy chain 9)
- SHB (SH2 domain containing adaptor protein B)
- EZR (ezrin)
- ADAMTS14 (ADAM metallopeptidase with thrombospondin type 1 motif 14)
- PLOD2 (procollagen-lysine,2-oxoglutarate 5-dioxygenase 2)
- INTS6 (integrator complex subunit 6)
- B4GALT5 (beta-1,4-galactosyltransferase 5)
- CCSER1 (coiled-coil serine rich protein 1)
- PTK2 (protein tyrosine kinase 2)
- PDE8A (phosphodiesterase 8A)
- SRP54 (signal recognition particle 54)
- ZBTB38 (zinc finger and BTB domain containing 38)
- YBX3 (Y-box binding protein 3)
- ATP13A3 (ATPase 13A3)
- EPS8 (EGFR pathway substrate 8, signaling adaptor)
- CCNL1 (cyclin L1)
- HNRNPA1 (heterogeneous nuclear ribonucleoprotein A1)
- MIPOL1 (mirror-image polydactyly 1)
- LAMC1 (laminin subunit gamma 1)
- ZNRF1 (zinc and ring finger 1)
- STK38L (serine/threonine kinase 38 like)
- GPCPD1 (glycerophosphocholine phosphodiesterase 1)
- TNIP1 (TNFAIP3 interacting protein 1)
- ARIH1 (ariadne RBR E3 ubiquitin protein ligase 1)
- ICAM1 (intercellular adhesion molecule 1)
- SYAP1 (synapse associated protein 1)
- HUWE1 (HECT, UBA and WWE domain containing E3 ubiquitin protein ligase 1)
- RNF145 (ring finger protein 145)
- GFPT2 (glutamine--fructose-6-phosphate transaminase 2)
- FOXO3 (forkhead box O3)
- WWTR1 (WW domain containing transcription regulator 1)
- P4HA1 (prolyl 4-hydroxylase subunit alpha 1)
- ATP2B1 (ATPase plasma membrane Ca2+ transporting 1)
- MYO1E (myosin IE)
- NFATC2 (nuclear factor of activated T cells 2)
- BRD2 (bromodomain containing 2)
- HELZ (helicase with zinc finger)
- KCMF1 (potassium channel modulatory factor 1)
- NAMPT (nicotinamide phosphoribosyltransferase)
- SPAG9 (sperm associated antigen 9)
- TBC1D8 (TBC1 domain family member 8)
- RARB (retinoic acid receptor beta)
- FAM107B (family with sequence similarity 107 member B)
- WAC (WW domain containing adaptor with coiled-coil)
- GPHN (gephyrin)
- RAB8B (RAB8B, member RAS oncogene family)
- RB1CC1 (RB1 inducible coiled-coil 1)
- DOCK5 (dedicator of cytokinesis 5)
- EGFR (epidermal growth factor receptor)
- ITGB1 (integrin subunit beta 1)
- DYRK1A (dual specificity tyrosine phosphorylation regulated kinase 1A)
- SKIL (SKI like proto-oncogene)
- PALM2AKAP2 (PALM2 and AKAP2 fusion)
- SEPTIN9 (septin 9)
- FOSB (FosB proto-oncogene, AP-1 transcription factor subunit)
- APLP2 (amyloid beta precursor like protein 2)
- HNRNPU (heterogeneous nuclear ribonucleoprotein U)

Decreased expression (100):
- FN1 (fibronectin 1)
- TMSB10 (thymosin beta 10)
- VIM (vimentin)
- PDE4D (phosphodiesterase 4D)
- CDH13 (cadherin 13)
- PSD3 (pleckstrin and Sec7 domain containing 3)
- ITPR1 (inositol 1,4,5-trisphosphate receptor type 1)
- HMGA2 (high mobility group AT-hook 2)
- DPYD (dihydropyrimidine dehydrogenase)
- SDK1 (sidekick cell adhesion molecule 1)
- GAPDH (glyceraldehyde-3-phosphate dehydrogenase)
- CAMK1D (calcium/calmodulin dependent protein kinase ID)
- GPC6 (glypican 6)
- MTSS1 (MTSS I-BAR domain containing 1)
- TIMP1 (TIMP metallopeptidase inhibitor 1)
- APBB2 (amyloid beta precursor protein binding family B member 2)
- AKAP12 (A-kinase anchoring protein 12)
- STC1 (stanniocalcin 1)
- AGAP1 (ArfGAP with GTPase domain, ankyrin repeat and PH domain 1)
- ARHGAP5 (Rho GTPase activating protein 5)
- MSRB3 (methionine sulfoxide reductase B3)
- TPT1 (tumor protein, translationally-controlled 1)
- PTPN12 (protein tyrosine phosphatase non-receptor type 12)
- LRRFIP1 (LRR binding FLII interacting protein 1)
- DST (dystonin)
- TAS2R14 (taste 2 receptor member 14)
- RAI14 (retinoic acid induced 14)
- RABGEF1 (RAB guanine nucleotide exchange factor 1)
- TFPI2 (tissue factor pathway inhibitor 2)
- LOX (lysyl oxidase)
- S100A6 (S100 calcium binding protein A6)
- MEF2A (myocyte enhancer factor 2A)
- SERPINE2 (serpin family E member 2)
- OXR1 (oxidation resistance 1)
- CLMP (CXADR like cell adhesion molecule)
- ANK3 (ankyrin 3)
- DIAPH2 (diaphanous related formin 2)
- OSMR (oncostatin M receptor)
- CXCL8 (C-X-C motif chemokine ligand 8)
- AHNAK (AHNAK nucleoprotein)
- ADAMTS6 (ADAM metallopeptidase with thrombospondin type 1 motif 6)
- ZNF804A (zinc finger protein 804A)
- PTMA (prothymosin alpha)
- NRG1 (neuregulin 1)
- IFI6 (interferon alpha inducible protein 6)
- CDK14 (cyclin dependent kinase 14)
- ANTXR2 (ANTXR cell adhesion molecule 2)
- PRRX1 (paired related homeobox 1)
- MECOM (MDS1 and EVI1 complex locus)
- ZMYND8 (zinc finger MYND-type containing 8)
- TMSB4X (thymosin beta 4 X-linked)
- SLC5A3 (solute carrier family 5 member 3)
- CUX1 (cut like homeobox 1)
- SEMA3A (semaphorin 3A)
- TMTC1 (transmembrane O-mannosyltransferase targeting cadherins 1)
- SUPT3H (SPT3 homolog, SAGA and STAGA complex component)
- RASSF8 (Ras association domain family member 8)
- TRPS1 (transcriptional repressor GATA binding 1)
- NAV1 (neuron navigator 1)
- BTG1 (BTG anti-proliferation factor 1)
- DDIT3 (DNA damage inducible transcript 3)
- ENOSF1 (enolase superfamily member 1)
- SCAPER (S-phase cyclin A associated protein in the ER)
- SCD (stearoyl-CoA desaturase)
- ITGB3 (integrin subunit beta 3)
- SOX4 (SRY-box transcription factor 4)
- CFAP20DC (CFAP20 domain containing)
- SAMD9 (sterile alpha motif domain containing 9)
- SLC41A2 (solute carrier family 41 member 2)
- NAV3 (neuron navigator 3)
- TNNC1 (troponin C1, slow skeletal and cardiac type)
- ARL4C (ARF like GTPase 4C)
- HSPA5 (heat shock protein family A (Hsp70) member 5)
- PRSS23 (serine protease 23)
- ENO1 (enolase 1)
- ASAP1 (ArfGAP with SH3 domain, ankyrin repeat and PH domain 1)
- HS2ST1 (heparan sulfate 2-O-sulfotransferase 1)
- S100A10 (S100 calcium binding protein A10)
- IFI16 (interferon gamma inducible protein 16)
- LRMDA (leucine rich melanocyte differentiation associated)
- STXBP5 (syntaxin binding protein 5)
- PTGS2 (prostaglandin-endoperoxide synthase 2)
- JARID2 (jumonji and AT-rich interaction domain containing 2)
- CYP1B1 (cytochrome P450 family 1 subfamily B member 1)
- RASAL2 (RAS protein activator like 2)
- ATG7 (autophagy related 7)
- FTL (ferritin light chain)
- PTPRF (protein tyrosine phosphatase receptor type F)
- LTBP1 (latent transforming growth factor beta binding protein 1)
- ANKRD12 (ankyrin repeat domain 12)
- PAPPA (pappalysin 1)
- ITGBL1 (integrin subunit beta like 1)
- ABCA6 (ATP binding cassette subfamily A member 6)
- UBE2E2 (ubiquitin conjugating enzyme E2 E2)
- TANC2 (tetratricopeptide repeat, ankyrin repeat and coiled-coil containing 2)
- HLA-B (major histocompatibility complex, class I, B)
- SOS2 (SOS Ras/Rho guanine nucleotide exchange factor 2)
- SYT1 (synaptotagmin 1)
- ENO2 (enolase 2)
- ATRX (ATRX chromatin remodeler)
